PMEPA1
Homo sapiens, CM4AI KOLF21J CRISPRi Gene Perturbation Atlas, Harmonizome

Up-regulated genes (195):
CNTF, AXDND1, ANKRD30B, SH2D4B, GALP, CYP1A1, LRRC31, CASQ2, SLC26A1, ARHGAP20, ABCA8, RLBP1, CALHM3, KLHL33, LORICRIN, P2RY8, STARD6, LRRC63, TEKT5, DEFB135, OTOP2, FAM90A11, TTC7B, KLRK1, SPAG8,
ADSS1, CLEC4C, SLC39A2, FOXN4, ANGPTL3, DAGLA, CES3, KCND3, UBXN7, PGLYRP1, LIX1, TBC1D28, CYP2E1, TCF21, TM4SF20, HNRNPR, KL, CECR2, UTS2, HEATR9, CDH19, GBX1, GPR146, IQCE, ATOH1,
CD99, FAM209A, ST6GALNAC1, MYOZ3, ARSL, GALNT15, IDUA, NPAS4, CD19, KCNJ1, TMEM229A, ELANE, HAAO, YIPF7, CHRNG, AKR7L, S100G, SPDEF, ADAT3, HHIPL2, AMIGO3, OR3A3, LRRN4, PIEZO2, NOAZFP,
CA12, GREM2, BTNL9, GPR6, ITGAX, ZNF518A, SIGLEC7, CBR3, KLK4, FSHR, MBD2, SFTA2, ITPRID1, NLRP6, MAST3, HK3, MPO, LOC124900192, NAPSA, CNTN4, KRT77, CPNE6, ITGB7, ITGB2, LST1,
KLHL41, MED14, TNPO3, FOXP3, P2RX2, ADIRF, HAVCR1, MAGIX, TM4SF19, HTR3B, AJM1, ANKRD33, IGFL3, CABP4, TTC36, SYTL4, DLX3, CRY1, CRB1, AZIN2, GNG14, COL19A1, EZHIP, NKPD1, CYP26C1,
RPL23A, RNF112, ITPRID2, TMIGD3, GBP4, ZMYND12, SLC30A4, SLC6A13, GLRA1, POTEI, ANGPT2, PIGS, ZNF835, PRSS22, GABPA, TAS2R42, UROC1, GJC2, PNPLA1, RSPH10B2, MPP4, SPINK9, AGPS, SGCA, SIGLECL1,
ACOXL, CLASP1, TRPV3, SIGLEC16, OR2A1, ACKR2, B4GALT5, PHF10, PSD2, MMP12, SLC22A10, PAGR1, METTL3, IL25, SLC35G5, LY6S, SLCO2B1, ALPG, ANKRD34A, PP2D1, RNF113B, PADI1, MEIS1, ARHGDIG, APOBEC1,
LHFPL7, EHF, PHOSPHO1, SLC30A2, PRB4, ZNF98, NPIPA9, RRAGA, SMPD3, ARHGAP15, ARMH2, MYF5, C3orf80, GREM1, OR2AG2, MEPE, GJB5, NHERF4, RSPH6A, DPP10
